AF-10-QK79_0.1uM
Homo sapiens, Harmonizome dataset NIBR DRUG-seq U2OS MoA Box Gene Expression Profiles

Dose=0.1uM, Baclofen, GABA(B) Agonists targeting GABBR1, GABBR2 (Novartis, 2284)

Link: https://pubchem.ncbi.nlm.nih.gov/compound/2284
Set type: drug perturbation
Association: gene-drug perturbation associations by differential expression of gene following drug perturbation
Measurement: gene expression by RNA-seq

Increased expression (12):
RPL32, PPDPF, SNRPD2, SPCS1, TNNT1, YWHAZ, MYL2, TIMM8B, NOP53, CKLF, PSMB7, STMN4

Decreased expression (9):
- RHOA (ras homolog family member A)
- PTPRG (protein tyrosine phosphatase receptor type G)
- ALG2 (ALG2 alpha-1,3/1,6-mannosyltransferase)
- POLR2K (RNA polymerase II, I and III subunit K)
- CREB5 (cAMP responsive element binding protein 5)
- TMEM79 (transmembrane protein 79)
- SNRPB2 (small nuclear ribonucleoprotein polypeptide B2)
- SPCS3 (signal peptidase complex subunit 3)
- TMEM167A (transmembrane protein 167A)
